Silenced gene: NDUFV1
Species: Homo sapiens
Database: CM4AI KOLF21J CRISPRi Gene Perturbation Atlas, Harmonizome

Up-regulated genes (251):
DERPC, OR51B2, TATDN1, GCKR, PRB4, GOLGA6A, BANF1, NLRP10, CYP26A1, CUX1, RSPH4A, GBA3, NPR3, CD80, UPK1A, UBXN10, SLC26A1, ZNF341, TPPP, IL16, TMEM236, GOLGA6L4, ISL2, FAM240C, PAQR8,
BRF1, TMEM126A, FETUB, AVPR1A, CPEB2, CD226, C5AR2, RAB6C, GADL1, POF1B, SPATS1, NAA11, VPS13D, SLC2A7, RPS27A, LSMEM1, LAMB4, FBXO47, DDX53, TSLIG1, TMEM276-ZFTRAF1, VCX, RAB33B, FZD1, PCDHGA3,
SUN3, MDK, CCDC70, KLB, KIF5C, APOBEC4, GMIP, DNHD1, GALM, OVCH1, OR52N2, DUSP9, SAMD12, PPP4R3C, SULT2A1, GTF2H3, ASB9, HMGCLL1, RAMP3, SCARF2, NHLRC1, QTRT2, CRLF1, CCDC42, EXOC1L,
OR2A2, LRCH4, OTOL1, TNFRSF11B, SLC22A10, LITAFD, MRO, SERPINB1, ATOH8, COQ9, MRTFB, MIA, MMP20, AGRN, RNASE6, HMX3, ZBTB42, CCDC24, NFAM1, CDK17, HLA-DQA1, FNDC8, MS4A6E, CYP4A11, SSMEM1,
TLX3, SOSTDC1, ACY3, FOXR1, C8orf74, CNGA1, TECRL, GNAT3, TAL1, RPS26, C1QTNF9, CRYL1, RPL22L1, MAST4, GLB1L, PCP2, TNFRSF6B, MINDY4B, SYBU, ITGA10, MAP3K19, FAM216B, AQP6, EBF1, UTS2,
PRPF4, MRAP, NANOG, IL17D, GLG1, SERBP1, ADAM7, NPPC, VILL, PAX8, HKDC1, AGAP2, PENK, IL17REL, BIN2, NMNAT1, HRG, TMEM270, SLC10A5, HES2, LYL1, GRIN1, SLC39A4, RAPSN, URAD,
C20orf202, TLE6, ROPN1L, NKD1, RP9, ANXA13, CTSS, NOTUM, LRRD1, SLC25A31, GLYATL1B, ZNF99, OPRK1, SIGLEC9, SNX17, DLX4, NCR2, ILF3, RPL27A, DNMT3L, EPHX4, PSMA8, LCLAT1, GJA3, GUCY1A1,
COL7A1, FGL2, BLOC1S6, LBX2, KLF2, NR2F1, POU5F1, KLK12, MEOX1, PIK3CD, H3C3, IHO1, PIGT, VSIG10L2, FLNC, PAX7, GLUD2, CALML5, LINC02798, SNAP25, FAM177B, MAPK11, ZNF267, OR3A1, SMDT1,
ANKS4B, METTL24, TAS2R5, CAMK2B, LRRC74B, GTF2I, HTR1B, CYTH4, ZFHX4, MYF6, ZNF264, MADCAM1, GNGT2, RAP1GAP2, CLDN16, EXOC3L4, CDH23, TGM3, CCT8, TGM1, RPL35, ERLN, ACSL5, LDB3, SLC5A8,
HELT, MTOR, WNT7B, KCNU1, CABIN1, OR1L6, MUSTN1, ANO5, FPR2, CH25H, IL33, PAK4, CHIT1, HIGD1C, C3orf22, IRX1, LOC124906010, P2RY13, BAG5, PLA1A, SAA2, DEFB134, ADIG, ABHD12, CSAG2,
CD79A
